# CRCGN017_MCF10A.WT.HP_24H:O21

Organism: Homo sapiens
Source: Harmonizome dataset Carcinogenome Chemical Perturbation Carcinogenicity Signatures
Set type: small molecule perturbation
Association: gene-small molecule perturbation associations by differential expression of gene following small molecule perturbation
Measurement: gene expression by L1000 assay

1-naphthylamine 11.41 um perturbation at 24 h in MCF10A.WT.HP (Carcinogenome)

Increased expression (1000):
SPAG4, SLC25A14, KRABD4, CASP2, CXCL2, TLR4, RBBP5, MDM4, RHOBTB1, TBPL1, HLA-DMA, COMP, PPP3R1, LGMN, PROS1, COL11A1, C5, KIT, ZNF8, WIF1, AGR2, TMEM50A, ZNF143, SMNDC1, PLSCR1,
CEPT1, RDH14, TIPRL, CDKN1B, MMP1, GHR, PPM1B, PRSS23, CRCP, CCP110, GUCY1B1, CACNG1, HHAT, TNFAIP6, NUDT11, TAS2R4, LDAF1, RALA, ATAD2B, PDGFRL, RFPL2, MYNN, H2AJ, BET1, TRAF6,
PARM1, ETV6, NME5, ZNF280B, RNF2, PIK3C3, KCNJ12, AP3M2, TAF5L, MEF2C, SMIM41, AGL, ZNF253, USP27X, SSR3, OBP2B, IFNB1, SMURF2, DNAL4, GABRB2, CA14, ZNF587B, ZNF26, GNG10, CNGB3,
CTSO, ADAM9, LPGAT1, MAGEH1, AIRIM, TRIM11, FUBP3, EDEM1, SEC22B, URB2, KCTD13, NUDT19, PHF8, MYF6, MCM9, AOC2, SSPN, IGFBP3, STAT5B, GLOD4, DGKI, SLC1A6, SLC5A6, RBM48, PIWIL2,
RSBN1, VSX1, OPRK1, SMG1, FN3K, MTA2, GPR19, BICRAL, RAP1A, KCNJ4, SETD6, ZNF276, CASD1, TMEM209, FAM120C, ZNF329, GFPT2, MAP4K3, RFPL3, PPFIA4, SPAM1, GSTCD, PRR14L, RRAGB, DUSP28,
ELF2, TSTD2, SMIM29, XPNPEP3, TCEAL1, IGHMBP2, CDK20, SLITRK3, PREPL, JADE3, STXBP3, IKZF2, UFM1, INPP5B, RPIA, DGKG, DACT1, SPATA6, FAM204A, MAP9, MED18, MORC3, CAPZA2, UFL1, MYLK,
GOLGA6B, FCF1, YARS2, RAB11FIP5, YIPF4, PTPRS, GOLGA8F, ARC, KRT38, ZCCHC8, STAM2, SBNO1, PRKCQ, ACVR1, USP20, SLC35A1, C2CD5, SYNE1, ODF1, ZNF85, TNFSF4, DCAF13, NFKBIE, ZNF267, ACTR8,
DOC2A, DFFB, TSNAX, PLAAT4, CCDC70, METTL2A, LPXN, WNT2, DUS4L, PLSCR2, TIMM8A, KLK2, TRIM52, RECK, EGF, PPP1R2C, GCC2, TRPM2, KLHL3, PARD6B, WRNIP1, HHIPL2, ZNF93, VPS13A, TRPC1,
CHCHD7, TCP10L, ATXN7L1, ZNF506, ZNF532, SLC4A8, ZNF175, ZNF669, CHRND, HTR6, SNRNP40, CEP97, ZNF606, GRIN2B, LRRC17, RPL3L, TRAPPC11, ISOC1, RGS4, SLC25A17, COL14A1, OR7A17, DCAF16, KRIT1, S100PBP,
VPS53, PYHIN1, MEGF8, GTPBP8, ZNF562, UNC50, CDK19, HEYL, HYDIN, AP1AR, DHX35, TRIM46, TSNAXIP1, ZNF154, KCNA1, TEX10, PCDHB1, ZNF764, ZCCHC10, RRH, ST3GAL1, KCNAB1, DNAJB14, CILP, ZP2,
HERC3, DNAJB4, SPARCL1, ZNF688, RAB27A, PTPRD, TULP2, ZNF222, NMBR, CNNM4, NID2, TEAD1, MYOM2, KCTD3, ARMC8, DRD4, NUAK1, ZKSCAN8, PHYHIP, GRAP2, RECQL, LUM, NAP1L3, SYK, VSIG10,
TAF2, HNRNPH2, STEAP1, APOBEC2, PRRX1, PRR3, POLI, MMP23B, RPGRIP1, ZFP91, DNAAF8, PHACTR1, CINP, GNL3L, KLHL29, IRF2, GDNF, CETN1, KAT6B, FEM1C, TRMT1L, ZNF589, PDE11A, MFF, STRN3,
CETN3, ULK2, FSCN3, ZPBP, AKT3, GET1, DCAKD, HSPA1L, OVOL3, FOS, AGRP, STK38L, KERA, CLDN4, ADAM30, PDE9A, LYRM9, ZNF286A, GABRA1, SFT2D2, CYP7B1, TMEM268, ZBTB18, CCDC47, ADCYAP1R1,
FGF3, CCDC33, SPAG16, VAV3, TMEM106B, BRS3, HRC, JPH2, PXDNL, IL6, LSM5, TPO, SNAP91, NUP153, UGDH, RNF170, PHAF1, HEMK2, RASSF8, NLGN3, TCEAL9, OMD, CELF2, RINT1, KANSL1,
TMEM151B, PLCH1, KCNJ9, PTGIS, KCNQ2, ACSBG2, MTMR10, MRPS10, SYNGR4, LRRC49, CFAP69, UPK3A, NME8, SP4, ARHGAP26, RGSL1, NIPSNAP3B, CCT8L2, DUSP13A, DNM3, TEX15, GPATCH2L, CDK5R1, TRIM23, ZNF528,
FAM110B, GPR25, DCK, CDKN2AIP, SIKE1, EPS15, LRRC15, LIN7B, RRN3, ATP6V1G2, AFF4, ABCG4, EPHA4, SAFB2, GAL3ST4, MREG, IFFO1, HGSNAT, PLA2G15, DRC4, ZNF124, AMELY, ZSCAN18, CATSPER2, PPP1R14D,
ZNF813, EPPIN, XPO4, GATA3, EEF1AKMT4-ECE2, FAM124B, ETV1, CNTN1, CNKSR2, TLE6, TOGARAM1, SCN2B, CEP76, SLC13A2, NAA40, ADPRH, RPA4, IFT140, EPB41L5, CA5A, KCTD5, SMC5, FAM20B, ZNF587, METTL18,
TBX4, CXCL3, ZNF529, ACADSB, PDE6B, CLDN11, MTHFD2L, CITED1, CHST10, TVP23B, ZNF208, ZBP1, EEF2KMT, AKAP3, MTHFSD, TENT5C, ACTN2, ART3, ZNF135, CD3E, APOE, OARD1, RAPGEF6, TCEANC2, ZNF514,
PPP1R12B, GRIN2D, LOC102723713, THAP10, TMEM38B, ZMYM6, CHRNA9, RAP1GAP, FGF22, LSM6, FAM76A, DNAJC24, BLTP1, NUP50, LHX1, PRELID3A, LDHC, ASPN, ALMS1, FAM117A, PRLH, FAM174B, CRNKL1, KCNC3, DGKB,
FLCN, CDH10, PMFBP1, ZKSCAN7, MXRA8, PHF21A, CCDC82, SHQ1, IMPACT, ZNF257, HCRT, KCNA5, IRGC, MAPK10, KISS1, SETD4, CCIN, FAIM2, PAK1IP1, FBXO41, TSPOAP1, EIF4E, GATAD1, ZNF221, DHX57,
CRYZ, MYOZ3, HSF4, LIPT1, ATP2C1, PLEKHA6, SATB1, NMRK1, HTR1B, CAMK2A, BEST2, NT5M, H1-1, CXCR4, ARHGEF9, EFR3B, GRM4, TEP1, GRK3, ACTL6A, ZNF652, KCNH1, ACVR2B, SCN9A, RBPJL,
ADAMTS6, CBLN1, BRAF, RNFT1-DT, FKBP1B, PRKAB2, EPHX3, ZNF550, NYX, ZNF260, SCNN1D, OR5I1, CHRNE, UCN, PLN, DTNB, ADAM20, KCNC1, SLC12A6, GRTP1, TNNT3, XIAP, BMP2K, MAT2B, ZNF518A,
CNTN2, SLC24A4, FAM234B, TNKS2, PKDREJ, LGALS12, GCA, CYP2R1, WDR3, CHRM5, TBC1D22B, GOLGA8N, H2BC6, KCNA4, MMUT, GFOD1, COL6A2, HNRNPL, ETV3, GPR63, CACNG2, CCDC91, PPM1D, RAB28, UPK1A,
GPR22, WDR7, SPRYD7, EMSY, OR12D2, CPA4, MTCL1, DDX6, INCENP, UTP25, NXPH3, MS4A5, HPCAL4, PIBF1, ARSL, ADAMTS2, DNAI4, ARID4B, NFAT5, ANKRA2, ZNF132, COPG1, MATN3, THBS2, AEBP1,
ANGEL2, UBR7, CACNB4, PSIP1, NEUROD2, LRIG2, CSN1S1, NUTF2, PDE10A, COL8A2, CAMK1G, OR7C1, KCNJ14, HLA-DMB, SENP6, ZNF235, C1S, GABRG2, PRKCE, POT1, ZSCAN12, CLCN1, KBTBD2, ZFR2, IFNA6,
H2BC3, SEC14L4, BBS10, SMG7, SCAI, SPACA9, SLC5A7, P2RX7, GRM1, PKIG, SOCS5, CRYM, PTGDR, GOLT1B, AKAP5, STMN3, BSN, CBLL1, DBF4B, GNG13, RIT2, MPC2, LRCH1, TRIM66, RSF1,
KIF26B, AGAP2, CAMKV, PNMA2, SSBP2, COQ10B, SCN4A, YPEL1, GRK4, MMAB, TCL1B, SUPT7L, NAP1L2, CACNA1H, RYR2, KRT33B, SOX2, HAT1, KCNAB3, PAPOLG, TSGA10, MMP27, KIF25, KCNG1, SLC22A17,
USP6NL, CAND2, GPR3, TBC1D31, B4GALT6, VASH2, PDCL, TGFB3, WNT7B, TOPBP1, RNASE6, ZNF816, TRIM56, CST8, PPP1CB, CD300C, GSPT2, TRIM45, TEC, TNP1, CPLX2, NOL10, DPYD, RLN2, ALG12,
MYOZ2, SLC12A5, AFF3, TSKS, DPM1, ABI3BP, DENND2D, PLA2G6, SNX7, ADGRF1, ITGB1BP2, HTR1E, IRAK4, GPR32, LIM2, CDADC1, ATF7, CDC42BPA, HS3ST3B1, MYBPC2, ANKMY2, SH2D1A, NKAPD1, RSPH6A, ANAPC10,
ZNF74, PGK2, SNAP25, CTRL, RNF144A, CYCS, SLC37A1, ZIM3, VPS13B, CASQ1, ARHGAP6, ARL8B, OPN1SW, S1PR2, C1D, ZBED8, SULF1, RCVRN, TMEM184C, ACSM3, DDX4, NALF2, PELI2, FSHR, EDA2R,
OAZ3, MAGEA8, GPR85, ZBTB7C, SCTR, UGGT1, VPS41, PSORS1C1, TRIM13, DCAF17, FANCF, CCDC40, PRKRIP1, CYLC2, HUNK, ACTL7A, LYZL6, RYR3, CERK, ZNF134, SMIM7, TRMT13, OTUD4, NKX6-1, SHOX,
PDE12, KIAA1549L, B4GALNT1, RAB11FIP2, DDAH1, EIF5A2, PPP1R9A, ADGRA2, SCN8A, CT55, ANGPTL2, CHRNA10, AURKC, CTAGE1, IL1RAPL1, ZNF586, JRKL, TGFB1I1, CCDC106, PPP1R3D, AGK, RNF146, BEX4, GPRASP1, OCM2,
THRB, FAM131B, CHIC2, JUN, SRPK1, WASF1, TOPORS, PRKAR2B, ZNF223, CD244, BMP8A, HUS1, SEMA7A, GUCY1A2, PCDHGA9, PDLIM3, EYA1, ZNF500, KCNE1, AP1S2, CERT1, SFRP4, VEGFD, ANKRD12, TMCO1,
HSD17B11, PFKFB2, FNDC8, HRK, DGKE, BTN2A2, MEPE, DNMT3A, CREB5, SH3BGRL, TAF13, CRIPT, PRDM16, CDK8, GTF2IRD2B, TAS2R13, CRISPLD2, KLHL11, SIDT1, NPIPA6, STAU2, OR52A1, PGAM2, NANOG, SLC7A2,
OR7C2, MAD2L1, CROT, LHX5, EMC10, SSTR1, SOCS6, SERINC5, ZCWPW1, DYNC2LI1, CPA2, ELOVL6, EREG, SCN3A, GPR143, PLEKHO1, MROH7, CRYGA, ERCC4, NDUFA5, ARMCX3, GSG1, TRHR, HRH3, CA5B,
KIF5C, LY6G5C, ZC3H4, ATP2A1, ANKRD7, KCNQ3, TRIM68, CAPN9, IL36A, ITGA7, NGB, PIGQ, HLA-DPA1, MAFK, RAPGEFL1, CADM3, MAPK8, COLEC10, ADAM22, ABHD6, MPP2, FOXJ1, IFT22, ST8SIA3, RNF103-CHMP3,
REXO5, GOLPH3L, PER2, MEGF6, RNASE4, CD247, AMT, CLCN6, GUCY2D, ITGA2B, ZNF174, TSPYL5, DYRK1A, ARB2A, ZNF492, KLHL20, COQ7, NLGN1, ARMCX5-GPRASP2, BNC2, ZNF639, PRAMEF26, G6PC2, ZFX, TESMIN,
COLQ, LOC124900193, COL13A1, HS3ST3A1, PEX7, SCD5, IQSEC2, IFI6, TDRD12, DET1, KRCC1, SLC9A2, NCDN, HDAC9, ERV3-1-ZNF117, RIBC2, LRIF1, ZCCHC2, CCNK, SLC31A1, LMOD1, LUZP4, CCT6B, CYP26A1, EFCAB6,
RGS7, SCN2A, PRMT7, FBXO3, RBMXL2, GALR3, LOC124903372, ACTL8, SPART, PACRG, CIBAR1, KCNJ2, TRIM49D2, NXF3, NDOR1, GRIA3, GABRA6, ZMYM1, KMT2D, RFWD3, BTG4, CHST12, RSPH14, MINPP1, EFR3A,
ENTPD2, ALX4, PAX1, GABRD, ZNF549, CLK4, HNRNPH1, TUT7, APOL5, GRK1, RUNX2, MYL9, ZFPM2, OPN1MW3, GRM2, PDCL3, APIP, N4BP2L1, NEU3, PLAG1, PRKCH, OLFM4, WNT1, CHRFAM7A, TTC33

Decreased expression (591):
KRT14, ANXA2, AKT1, MRPS2, PCCB, ATP5F1B, STUB1, MT2A, PSMD2, ADGRE5, LRP10, INTS3, SEC61A1, PRMT5, RBM42, CDK4, TKT, ATP6V0B, TUFM, CDC25B, C1QBP, OXA1L, PFN1, TUBA4A, FABP5,
UQCR10, S100A6, PLOD3, CCT5, ECH1, VAT1, SGK1, PGAM4, ETFB, PLCB3, RPS6KA1, MRPL12, DDIT4, GFUS, POLR2I, NFKBIA, IMP4, HSD17B10, ABCF3, MICALL1, EIF4G1, PYGL, CSK, PUF60, MRPS16,
HSPB1, MSN, TUBB6, CDPF1, PCBD1, TNIP1, HSPD1, TLCD3A, NUP85, PLK1, NME2, PSMD8, CCT3, AP2M1, PGM1, ACTN4, BAD, P4HB, MMS19, CCT7, TRIM28, GRHPR, NUDC, SIGMAR1, VIM,
GNAS, FPGS, SNRPA, STOML2, ENO1, GNAI2, SHC1, AURKB, SSR2, MRPS7, NIPSNAP1, APEH, SCAP, SDHB, UQCRC1, ENTREP3, NPLOC4, EIF2B5, CBR1, VCP, HARS1, SPAG7, PARP1, CAPNS1, AATF,
LAMTOR2, PSMB5, DLGAP3, TAC4, TRPC4AP, TBCB, PWP2, MAP7D1, INF2, GPS1, CANT1, GADD45GIP1, NAA10, TUBG1, MYDGF, HSP90AB1, CARM1, ZYX, EVL, UBE2M, JPT1, AARS1, PSMB6, NHP2, HPS6,
DCTN3, FAH, SMARCA4, MVP, COX6B1, HMG20B, TFDP1, NDUFS2, COX8A, SORBS3, IRAK1, DGAT1, MZT2A, KIF2C, HGS, MRPL4, SH3D19, SLC25A46, ARL6IP4, UQCRFS1, UBE3C, CDA, CDCA4, MZT2B, CCNI,
DUS1L, RPL8, TUBB4B, ATP5F1A, FAM50A, CLPP, PPP1R14B, ID1, RUVBL2, POTEF, YIF1A, PPP6R1, CENPX, SRMS, EIF3B, CD81, APEX1, CERS2, SIRT7, POLD4, SDHA, LAGE3, BLCAP, ANO10, NINJ1,
CRK, ATP5MC3, MRPL24, JTB, HLA-G, MAEA, RUSC1, SLC25A5, RBM10, LRRC59, BACE2, UBC, TIMM13, DYNC1H1, LARP1, MCUR1, COL17A1, DNAJB1, ILK, PLEKHM2, FLNA, HSPA8, ACTG1, FXYD5, CLTC,
NME1, GYS1, MT1X, AKR7A2, POLR2E, PSME1, WDR83OS, STX10, PFDN2, TMEM147, PNPLA6, TUBB2A, DHX30, PAFAH1B3, MPDU1, KIF20A, PRPSAP1, MTX1, F8A2, PSMB4, UBE2S, ATP6AP1, BASP1, ITPRID2, IGFBP2,
PABPC1, PYCR1, MGAT4B, BAG3, SH3GL1, PRDX1, LAMB3, ATP5PD, RPS6KB2, S100A10, DDX54, S100A4, CDC37, HDAC3, COL4A2, RPLP0, SLC25A6, PTOV1, PSMD4, CLTB, TGFBR2, ESYT1, ACY1, TGFBI, RBFA,
PSMC3, PSMB8, ADIPOR2, ZFYVE21, KDELR1, PFKP, CLTA, HRAS, VPS37B, MRPL58, ALG3, PCBP1, CDC123, ATG3, SMARCB1, MPST, GIPC1, ORMDL2, EXOSC10, WASF2, HNRNPM, SCARB1, TBC1D9B, TSR3, PSMG1,
PPP1CA, ZPR1, RSAD1, STXBP2, NR2F6, PRCC, IPO4, TWF2, AVPI1, SF3B2, CD320, CNDP2, PLP2, CNN2, RFXANK, MAP2K2, BCKDK, ACLY, UCKL1, PSAT1, ATP5F1D, EDF1, SHMT1, EIF6, RPP38,
BCAP31, SCRIB, PAF1, RPL30, UFC1, DNPH1, DYNLRB1, USF2, PHC2, ATOX1, WDR1, RNF220, PMPCA, EIF3CL, LASP1, INPPL1, MAPKAP1, RALB, RIC8A, UBE2Q1, PSMD3, NOP56, CARMIL1, BMS1, COX5A,
PER1, NDUFS8, IDH3G, AP1B1, LRRC42, FTSJ1, NDUFV1, AP2S1, UBA1, CNPY2, KLC1, SQOR, LRPAP1, ETFA, ANXA8L1, PDCD5, RGS2, MELK, POLR2H, PRMT1, CCNB1, PPP2R1A, HAX1, ID3, AXIN1,
TMED10, DSG3, HELZ, SLC3A2, SUPT5H, HSP90AA1, PPA1, ECHS1, PMF1-BGLAP, CA2, PIGT, PES1, CTDP1, TAF9, ATP6V0C, SIRT2, VPS4A, ADAR, EIF3K, RPS10, SYNGR2, ASF1B, BLMH, TSPAN3, SNRPC,
ACOT7, MCL1, FAAP100, CDC42BPB, TARS1, NCOA6, VDAC2, TECR, SLC27A2, FASTKD5, PSME2, STXBP1, DNM2, LGALS3BP, DCTD, ATP5MC1, ATF4, BIRC5, S100A9, HNRNPAB, PTBP1, EIF4H, EIF3I, CABIN1, ARHGDIA,
CALR, DOCK6, MRPS15, CD151, ILF2, RHOA, DCXR, TBCA, PDCD6, BAG1, MDH1, ST6GALNAC4, REEP5, SAP30BP, RPL27A, TM9SF3, NEDD8, MECR, PRR13, OS9, DAG1, RPS2, TSPO, SEC24C, CENPB,
THAP4, NME4, ACTN1, PTDSS1, EIF2B2, RNASEH2A, MEN1, IMPDH2, NT5C, FBL, PPP4C, EMC6, LDHA, HTRA2, MYBBP1A, ACTR1A, SNRPN, CLUH, NSFL1C, HSPE1, SH3BGRL3, RPL3, PRPF31, NHERF1, PARP4,
NFKB1, PRKCD, AHCY, SLC25A3, YY1AP1, PA2G4, CS, TOMM40, TMSB10, LOC114841035, PLEC, SLC1A5, PXDN, EIF3G, AURKAIP1, ANPEP, CCT4, CSNK2B, TRIP10, PLIN3, LAPTM4B, FOXD1, NDUFS3, KIF5B, GTPBP6,
CDK5RAP1, ABT1, RPN2, PSMB7, OAZ1, AUP1, SNRPB, TPX2, ANKFY1, ATG9A, TM9SF1, NCLN, AKR1A1, RGL2, ANP32B, NLRP2B, RPS6, GCN1, RHOC, FOXK2, LRFN4, CIRBP, CCDC86, MRPL16, TFG,
RAB5IF, NSMF, TACO1, TBC1D10B, PPP2R5D, PRCP, PRPF8, SAE1, RPS18, PCBP4, EMC7, TMED1, SSRP1, GATD3, NOP10, BCKDHA, BOP1, MOGAT1, LOC124908558, RABGGTA, GMPPA, SNF8, NABP2, POGK, CHMP7,
SLC25A1, BCL7C, QARS1, SLC4A2, DCTN2, AIFM1, NCSTN, RPS23, PSMB3, TRAPPC3, PSMA7, HLA-B, TUBGCP2, SHMT2, TALDO1, ELL2, PHB2, RHOG, IFITM3, ATF5, TTLL12, MCTS1, PHB1, DDTL, THG1L,
SKIC2, HACD3, CTDSP1, TYK2, FTSJ3, RNF126, RAN, STRN4, LIMA1, MRPL15, EIF4EBP1, PITPNA, FSCN1, TRIP6, TXNL4A, ITPA, CDR2L, ECSIT, ETHE1, LAMC2, GNG5, LSG1, CBX4, MRPL34, AAR2,
SZRD1, HYAL2, PLOD1, NPDC1, RPL18A, AHSA1, CBR3, TDP1, PXMP2, EPB41L4B, VAMP3, ATRIP, ANAPC5, LPCAT3, ENDOG, RIOX2
